LJP005 HS578T 3H-neratinib-0.37
Homo sapiens, Enrichr library LINCS L1000 Chem Pert

Set type: genes differentially expressed after treatment with a drug or compound
Resource: https://clue.io/

Up-regulated or higher (23):
- RRAGD (Ras related GTP binding D)
- AZGP1 (alpha-2-glycoprotein 1, zinc-binding)
- DDIT4 (DNA damage inducible transcript 4)
- CD38 (CD38 molecule)
- DEPTOR (DEP domain containing MTOR interacting protein)
- SORL1 (sortilin related receptor 1)
- SOD2 (superoxide dismutase 2)
- TSC22D3 (TSC22 domain family member 3)
- SPON1 (spondin 1)
- SFRP4 (secreted frizzled related protein 4)
- MET (MET proto-oncogene, receptor tyrosine kinase)
- APOE (apolipoprotein E)
- QPCT (glutaminyl-peptide cyclotransferase)
- DNAJC12 (DnaJ heat shock protein family (Hsp40) member C12)
- SLC35F2 (solute carrier family 35 member F2)
- ADAM28 (ADAM metallopeptidase domain 28)
- PERP (p53 apoptosis effector related to PMP22)
- PPL (periplakin)
- CHAC1 (ChaC glutathione specific gamma-glutamylcyclotransferase 1)
- CXCL12 (C-X-C motif chemokine ligand 12)
- IL1R1 (interleukin 1 receptor type 1)
- CLDN10 (claudin 10)
- SLC39A8 (solute carrier family 39 member 8)

Down-regulated or lower (31):
ADRB2, BEX1, CANT1, CD9, CD93, CD99, CDH2, CFD, CRABP2, CREB1, CX3CR1, DEGS1, F13A1, FST, GLIPR1, IER3, KIF5C, KRT14, LMO2, LSM5, MGP, NR2F6, RGS4, RGS5, SERPINB2,
SERPINB9, SPR, STC1, SYNM, TNS1, UFM1
